Organism: Homo sapiens
Source: Enrichr library LINCS L1000 Chem Pert
Set type: genes differentially expressed after treatment with a drug or compound
Resource: https://clue.io/

Up-regulated or higher (127):
- ABCB4 (ATP binding cassette subfamily B member 4)
- AKR1C2 (aldo-keto reductase family 1 member C2)
- ALDH3A2 (aldehyde dehydrogenase 3 family member A2)
- ANKRA2 (ankyrin repeat family A member 2)
- AP1S1 (adaptor related protein complex 1 subunit sigma 1)
- APBA1 (amyloid beta precursor protein binding family A member 1)
- APIP (APAF1 interacting protein)
- APMAP (adipocyte plasma membrane associated protein)
- ARHGAP28 (Rho GTPase activating protein 28)
- ARHGAP35 (Rho GTPase activating protein 35)
- ARIH1 (ariadne RBR E3 ubiquitin protein ligase 1)
- ATP2B2 (ATPase plasma membrane Ca2+ transporting 2)
- ATXN2L (ataxin 2 like)
- BAIAP2 (BAR/IMD domain containing adaptor protein 2)
- BBIP1 (BBSome interacting protein 1)
- BMP10 (bone morphogenetic protein 10)
- BMP15 (bone morphogenetic protein 15)
- BNIP3 (BCL2 interacting protein 3)
- C1orf35 (chromosome 1 open reading frame 35)
- C1QB (complement C1q B chain)
- CA12 (carbonic anhydrase 12)
- CACNA1D (calcium voltage-gated channel subunit alpha1 D)
- CAPN9 (calpain 9)
- CCKBR (cholecystokinin B receptor)
- CCNA1 (cyclin A1)
- CCNA2 (cyclin A2)
- CD3E (CD3 epsilon subunit of T-cell receptor complex)
- CDC14B (cell division cycle 14B)
- CDK17 (cyclin dependent kinase 17)
- CLDN15 (claudin 15)
- CLEC16A (C-type lectin domain containing 16A)
- CLEC4A (C-type lectin domain family 4 member A)
- COPS7B (COP9 signalosome subunit 7B)
- COPS8 (COP9 signalosome subunit 8)
- COPZ2 (coat protein complex I subunit zeta 2)
- CPN2 (carboxypeptidase N subunit 2)
- CTTN (cortactin)
- CXCL5 (C-X-C motif chemokine ligand 5)
- CXCR5 (C-X-C motif chemokine receptor 5)
- CYP51A1 (cytochrome P450 family 51 subfamily A member 1)
- DCTD (dCMP deaminase)
- DMWD (DM1 locus, WD repeat containing)
- DNMT1 (DNA methyltransferase 1)
- DNMT3L (DNA methyltransferase 3 like)
- DOCK6 (dedicator of cytokinesis 6)
- DR1 (down-regulator of transcription 1)
- DSG2 (desmoglein 2)
- DST (dystonin)
- DTNA (dystrobrevin alpha)
- ELP4 (elongator acetyltransferase complex subunit 4)
- ENPP1 (ectonucleotide pyrophosphatase/phosphodiesterase 1)
- EPOR (erythropoietin receptor)
- F7 (coagulation factor VII)
- FRS2 (fibroblast growth factor receptor substrate 2)
- GHR (growth hormone receptor)
- GOLGA1 (golgin A1)
- GTF2H3 (general transcription factor IIH subunit 3)
- HAVCR1 (hepatitis A virus cellular receptor 1)
- HEG1 (heart development protein with EGF like domains 1)
- HERC6 (HECT and RLD domain containing E3 ubiquitin protein ligase family member 6)
- HLA-DRA (major histocompatibility complex, class II, DR alpha)
- HSPA1L (heat shock protein family A (Hsp70) member 1 like)
- HSPA8 (heat shock protein family A (Hsp70) member 8)
- HTR5A (5-hydroxytryptamine receptor 5A)
- IGF2R (insulin like growth factor 2 receptor)
- IGFBP1 (insulin like growth factor binding protein 1)
- IL17RC (interleukin 17 receptor C)
- ITSN1 (intersectin 1)
- KAT7 (lysine acetyltransferase 7)
- KCNJ13 (potassium inwardly rectifying channel subfamily J member 13)
- KCNN4 (potassium calcium-activated channel subfamily N member 4)
- KHDRBS3 (KH RNA binding domain containing, signal transduction associated 3)
- KIF3B (kinesin family member 3B)
- LHFPL6 (LHFPL tetraspan subfamily member 6)
- LMO4 (LIM domain only 4)
- LSM14A (LSM14A mRNA processing body assembly factor)
- MAP2K2 (mitogen-activated protein kinase kinase 2)
- MAP3K4 (mitogen-activated protein kinase kinase kinase 4)
- MARS1 (methionyl-tRNA synthetase 1)
- MEIS3P1 (Meis homeobox 3 pseudogene 1)
- MSX1 (msh homeobox 1)
- MT1G (metallothionein 1G)
- MTMR7 (myotubularin related protein 7)
- NALF2 (NALCN channel auxiliary factor 2)
- NBR1 (NBR1 autophagy cargo receptor)
- NCR3 (natural cytotoxicity triggering receptor 3)
- NEU2 (neuraminidase 2)
- NFIB (nuclear factor I B)
- NOS2 (nitric oxide synthase 2)
- NPM1 (nucleophosmin 1)
- NPY (neuropeptide Y)
- NQO2 (N-ribosyldihydronicotinamide:quinone dehydrogenase 2)
- NR0B1 (nuclear receptor subfamily 0 group B member 1)
- NR0B2 (nuclear receptor subfamily 0 group B member 2)
- NR4A3 (nuclear receptor subfamily 4 group A member 3)
- PAGR1 (PAXIP1 associated glutamate rich protein 1)
- PATJ (PATJ crumbs cell polarity complex component)
- PIGF (phosphatidylinositol glycan anchor biosynthesis class F)
- PLXNA1 (plexin A1)
- POGLUT2 (protein O-glucosyltransferase 2)
- PROS1 (protein S)
- PRX (periaxin)
- PRY (PTPN13 like Y-linked)
- RASA1 (RAS p21 protein activator 1)
- RETREG2 (reticulophagy regulator family member 2)
- RFPL2 (ret finger protein like 2)
- RFX1 (regulatory factor X1)
- RIMS2 (regulating synaptic membrane exocytosis 2)
- SERPINA1 (serpin family A member 1)
- SFRP1 (secreted frizzled related protein 1)
- SLC14A2 (solute carrier family 14 member 2)
- SLC22A1 (solute carrier family 22 member 1)
- SMC3 (structural maintenance of chromosomes 3)
- SOD2 (superoxide dismutase 2)
- SPINK2 (serine peptidase inhibitor Kazal type 2)
- SSTR3 (somatostatin receptor 3)
- TADA3 (transcriptional adaptor 3)
- TAF7L (TATA-box binding protein associated factor 7 like)
- TGFB2 (transforming growth factor beta 2)
- TGOLN2 (trans-golgi network protein 2)
- TMEM230 (transmembrane protein 230)
- TRPM3 (transient receptor potential cation channel subfamily M member 3)
- WASHC3 (WASH complex subunit 3)
- ZNF329 (zinc finger protein 329)
- ZNF443 (zinc finger protein 443)
- ZNF512B (zinc finger protein 512B)
- ZNF586 (zinc finger protein 586)

Down-regulated or lower (117):
- NOC2L (NOC2 like nucleolar associated transcriptional repressor)
- APBB2 (amyloid beta precursor protein binding family B member 2)
- CLDN7 (claudin 7)
- NUP210 (nucleoporin 210)
- ASF1A (anti-silencing function 1A histone chaperone)
- TMEM258 (transmembrane protein 258)
- METRN (meteorin, glial cell differentiation regulator)
- MOG (myelin oligodendrocyte glycoprotein)
- ARID5B (AT-rich interaction domain 5B)
- ALX3 (ALX homeobox 3)
- EIF6 (eukaryotic translation initiation factor 6)
- ZNF783 (zinc finger protein 783)
- HLTF (helicase like transcription factor)
- TXNL4B (thioredoxin like 4B)
- RAD50 (RAD50 double strand break repair protein)
- IL4R (interleukin 4 receptor)
- ERGIC3 (ERGIC and golgi 3)
- RECK (reversion inducing cysteine rich protein with kazal motifs)
- BIRC3 (baculoviral IAP repeat containing 3)
- JMJD6 (jumonji domain containing 6, arginine demethylase and lysine hydroxylase)
- RFX5 (regulatory factor X5)
- CAPZA2 (capping actin protein of muscle Z-line subunit alpha 2)
- HSD17B11 (hydroxysteroid 17-beta dehydrogenase 11)
- ATP5MG (ATP synthase membrane subunit g)
- PGRMC1 (progesterone receptor membrane component 1)
- JADE2 (jade family PHD finger 2)
- CD81 (CD81 molecule)
- ACTR2 (actin related protein 2)
- GABRR2 (gamma-aminobutyric acid type A receptor subunit rho2)
- BHLHE40 (basic helix-loop-helix family member e40)
- ZNHIT6 (zinc finger HIT-type containing 6)
- METTL4 (methyltransferase 4, N6-adenosine)
- GCAT (glycine C-acetyltransferase)
- FERMT2 (FERM domain containing kindlin 2)
- BRCA2 (BRCA2 DNA repair associated)
- JPT2 (Jupiter microtubule associated homolog 2)
- LOC100170939
- FAM120A (family with sequence similarity 120 member A)
- CDHR1 (cadherin related family member 1)
- IDH2 (isocitrate dehydrogenase (NADP(+)) 2)
- CLN3 (CLN3 lysosomal/endosomal transmembrane protein, battenin)
- CACFD1 (calcium channel flower domain containing 1)
- GUF1 (GTP binding elongation factor GUF1)
- AMACR (alpha-methylacyl-CoA racemase)
- NIPSNAP1 (nipsnap homolog 1)
- CGGBP1 (CGG triplet repeat binding protein 1)
- ARIH2 (ariadne RBR E3 ubiquitin protein ligase 2)
- ZNF787 (zinc finger protein 787)
- BCR (BCR activator of RhoGEF and GTPase)
- NTRK2 (neurotrophic receptor tyrosine kinase 2)
- P2RY13 (purinergic receptor P2Y13)
- NUS1P3 (NUS1 pseudogene 3)
- ASGR2 (asialoglycoprotein receptor 2)
- IPO7 (importin 7)
- BMP1 (bone morphogenetic protein 1)
- AKR1C1 (aldo-keto reductase family 1 member C1)
- AIMP2 (aminoacyl tRNA synthetase complex interacting multifunctional protein 2)
- DDX19A (DEAD-box helicase 19A)
- ERAP1 (endoplasmic reticulum aminopeptidase 1)
- NMT1 (N-myristoyltransferase 1)
- CCDC85B (coiled-coil domain containing 85B)
- HLA-DRA (major histocompatibility complex, class II, DR alpha)
- CDV3 (CDV3 homolog)
- AASDHPPT (aminoadipate-semialdehyde dehydrogenase-phosphopantetheinyl transferase)
- CDKN1A (cyclin dependent kinase inhibitor 1A)
- COG7 (component of oligomeric golgi complex 7)
- GAPDH (glyceraldehyde-3-phosphate dehydrogenase)
- BNC2 (basonuclin zinc finger protein 2)
- CCNH (cyclin H)
- CD84 (CD84 molecule)
- IFNA2 (interferon alpha 2)
- DOCK6 (dedicator of cytokinesis 6)
- VPS72 (vacuolar protein sorting 72 homolog)
- APOC4 (apolipoprotein C4)
- EP300 (EP300 lysine acetyltransferase)
- ERLIN1 (ER lipid raft associated 1)
- ANKRD12 (ankyrin repeat domain 12)
- ADM (adrenomedullin)
- ZNHIT2 (zinc finger HIT-type containing 2)
- SH3BP5 (SH3 domain binding protein 5)
- MYO1F (myosin IF)
- EHMT1 (euchromatic histone lysine methyltransferase 1)
- KCND3 (potassium voltage-gated channel subfamily D member 3)
- CYP1A1 (cytochrome P450 family 1 subfamily A member 1)
- ACSL5 (acyl-CoA synthetase long chain family member 5)
- ZNHIT3 (zinc finger HIT-type containing 3)
- ARPC2 (actin related protein 2/3 complex subunit 2)
- FGFR2 (fibroblast growth factor receptor 2)
- BTG3 (BTG anti-proliferation factor 3)
- B3GALT1 (beta-1,3-galactosyltransferase 1)
- DNAI2 (dynein axonemal intermediate chain 2)
- NUSAP1 (nucleolar and spindle associated protein 1)
- HNRNPA3P1 (heterogeneous nuclear ribonucleoprotein A3 pseudogene 1)
- AP2S1 (adaptor related protein complex 2 subunit sigma 1)
- CASP3 (caspase 3)
- GLDC (glycine decarboxylase)
- CASKIN2 (CASK interacting protein 2)
- HIKESHI (heat shock protein nuclear import factor hikeshi)
- CRB1 (crumbs cell polarity complex component 1)
- RPAP1 (RNA polymerase II associated protein 1)
- DMAC2L (distal membrane arm assembly component 2 like)
- GFER (growth factor, augmenter of liver regeneration)
- ARHGAP25 (Rho GTPase activating protein 25)
- USP14 (ubiquitin specific peptidase 14)
- HEMK1 (HemK methyltransferase 1, mitochondrial release factors N(5)-glutamine)
- RAB27A (RAB27A, member RAS oncogene family)
- FPGT (fucose-1-phosphate guanylyltransferase)
- CSPG5 (chondroitin sulfate proteoglycan 5)
- CCL5 (C-C motif chemokine ligand 5)
- CAPZB (capping actin protein of muscle Z-line subunit beta)
- DUX1 (double homeobox 1)
- LYRM1 (LYR motif containing 1)
- ZNF79 (zinc finger protein 79)
- DCAF8 (DDB1 and CUL4 associated factor 8)
- PRR15L (proline rich 15 like)
- AP1M2 (adaptor related protein complex 1 subunit mu 2)
- CDK5RAP3 (CDK5 regulatory subunit associated protein 3)

Set: CPC006 NCIH596 6H-trichostatin a-10.0
